Organism: Homo sapiens
Source: Harmonizome dataset Tahoe Therapeutics Tahoe 100M Perturbation Atlas
Set type: drug perturbation
Association: gene-drug perturbation associations by differential expression of gene following drug perturbation
Measurement: gene expression by RNA-seq

Increased expression (100):
- VEGFA (vascular endothelial growth factor A)
- TRIO (trio Rho guanine nucleotide exchange factor)
- MACF1 (microtubule actin crosslinking factor 1)
- FNDC3B (fibronectin type III domain containing 3B)
- PLOD2 (procollagen-lysine,2-oxoglutarate 5-dioxygenase 2)
- HSP90AB1 (heat shock protein 90 alpha family class B member 1)
- GBE1 (1,4-alpha-glucan branching enzyme 1)
- ZC3HAV1 (zinc finger CCCH-type containing, antiviral 1)
- KYNU (kynureninase)
- SERPINE1 (serpin family E member 1)
- MYH9 (myosin heavy chain 9)
- CD44 (CD44 molecule (IN blood group))
- MAP4K4 (mitogen-activated protein kinase kinase kinase kinase 4)
- UBC (ubiquitin C)
- LDHA (lactate dehydrogenase A)
- DCBLD2 (discoidin, CUB and LCCL domain containing 2)
- CSDE1 (cold shock domain containing E1)
- STC1 (stanniocalcin 1)
- SEPTIN7 (septin 7)
- MSN (moesin)
- APLP2 (amyloid beta precursor like protein 2)
- RND3 (Rho family GTPase 3)
- PHLDA1 (pleckstrin homology like domain family A member 1)
- PPP1R15A (protein phosphatase 1 regulatory subunit 15A)
- SOD2 (superoxide dismutase 2)
- SPAG9 (sperm associated antigen 9)
- RTN4 (reticulon 4)
- ABL2 (ABL proto-oncogene 2, non-receptor tyrosine kinase)
- SMAD3 (SMAD family member 3)
- HUWE1 (HECT, UBA and WWE domain containing E3 ubiquitin protein ligase 1)
- CAV1 (caveolin 1)
- ARRDC3 (arrestin domain containing 3)
- YWHAE (tyrosine 3-monooxygenase/tryptophan 5-monooxygenase activation protein epsilon)
- CXCL8 (C-X-C motif chemokine ligand 8)
- NAV1 (neuron navigator 1)
- EGFR (epidermal growth factor receptor)
- KCNMA1 (potassium calcium-activated channel subfamily M alpha 1)
- POTEF (POTE ankyrin domain family member F)
- ENO1 (enolase 1)
- MARCKS (myristoylated alanine rich protein kinase C substrate)
- CALD1 (caldesmon 1)
- SET (SET nuclear proto-oncogene)
- IL6ST (interleukin 6 cytokine family signal transducer)
- PTPN14 (protein tyrosine phosphatase non-receptor type 14)
- DST (dystonin)
- HSPA5 (heat shock protein family A (Hsp70) member 5)
- RNF24 (ring finger protein 24)
- ZBTB20 (zinc finger and BTB domain containing 20)
- UBR4 (ubiquitin protein ligase E3 component n-recognin 4)
- IGFBP7 (insulin like growth factor binding protein 7)
- PKM (pyruvate kinase M1/2)
- DPYSL2 (dihydropyrimidinase like 2)
- TRIP12 (thyroid hormone receptor interactor 12)
- VCL (vinculin)
- IQGAP1 (IQ motif containing GTPase activating protein 1)
- ITGA2 (integrin subunit alpha 2)
- KPNA4 (karyopherin subunit alpha 4)
- RNF145 (ring finger protein 145)
- ANLN (anillin, actin binding protein)
- CALU (calumenin)
- ZEB2 (zinc finger E-box binding homeobox 2)
- TPM3 (tropomyosin 3)
- HNRNPA2B1 (heterogeneous nuclear ribonucleoprotein A2/B1)
- PTK2 (protein tyrosine kinase 2)
- YWHAQ (tyrosine 3-monooxygenase/tryptophan 5-monooxygenase activation protein theta)
- TLN1 (talin 1)
- PPP1R12A (protein phosphatase 1 regulatory subunit 12A)
- HIVEP2 (HIVEP zinc finger 2)
- CDK6 (cyclin dependent kinase 6)
- GLS2 (glutaminase 2)
- ETS1 (ETS proto-oncogene 1, transcription factor)
- COL1A1 (collagen type I alpha 1 chain)
- PDIA6 (protein disulfide isomerase family A member 6)
- NEDD4L (NEDD4 like E3 ubiquitin protein ligase)
- RAB1A (RAB1A, member RAS oncogene family)
- GSE1 (Gse1 coiled-coil protein)
- CALR (calreticulin)
- NAMPT (nicotinamide phosphoribosyltransferase)
- COL6A3 (collagen type VI alpha 3 chain)
- XRCC5 (X-ray repair cross complementing 5)
- SIPA1L1 (signal induced proliferation associated 1 like 1)
- IGF2BP2 (insulin like growth factor 2 mRNA binding protein 2)
- TTC3 (tetratricopeptide repeat domain 3)
- TXNIP (thioredoxin interacting protein)
- VEGFC (vascular endothelial growth factor C)
- HYCC1 (hyccin PI4KA lipid kinase complex subunit 1)
- FAT1 (FAT atypical cadherin 1)
- RBM25 (RNA binding motif protein 25)
- HSP90AA1 (heat shock protein 90 alpha family class A member 1)
- GMDS (GDP-mannose 4,6-dehydratase)
- DSCAM (DS cell adhesion molecule)
- HNRNPC (heterogeneous nuclear ribonucleoprotein C)
- RAPGEF6 (Rap guanine nucleotide exchange factor 6)
- NR3C1 (nuclear receptor subfamily 3 group C member 1)
- YWHAG (tyrosine 3-monooxygenase/tryptophan 5-monooxygenase activation protein gamma)
- ZSWIM6 (zinc finger SWIM-type containing 6)
- VMP1 (vacuole membrane protein 1)
- TNPO3 (transportin 3)
- MYOF (myoferlin)
- XRN2 (5'-3' exoribonuclease 2)

Decreased expression (100):
- HLA-B (major histocompatibility complex, class I, B)
- GAPDH (glyceraldehyde-3-phosphate dehydrogenase)
- TMSB10 (thymosin beta 10)
- FN1 (fibronectin 1)
- F3 (coagulation factor III, tissue factor)
- HLA-C (major histocompatibility complex, class I, C)
- TGFBI (transforming growth factor beta induced)
- TMEM158 (transmembrane protein 158)
- TIMP3 (TIMP metallopeptidase inhibitor 3)
- FTL (ferritin light chain)
- P4HA2 (prolyl 4-hydroxylase subunit alpha 2)
- COL6A1 (collagen type VI alpha 1 chain)
- AHNAK (AHNAK nucleoprotein)
- LRRFIP1 (LRR binding FLII interacting protein 1)
- VIM (vimentin)
- CDH13 (cadherin 13)
- PGK1 (phosphoglycerate kinase 1)
- LOX (lysyl oxidase)
- HLA-A (major histocompatibility complex, class I, A)
- ITGA5 (integrin subunit alpha 5)
- GNAS (GNAS complex locus)
- RAD51B (RAD51 paralog B)
- HM13 (histocompatibility minor 13)
- ZMYND8 (zinc finger MYND-type containing 8)
- RAI14 (retinoic acid induced 14)
- RPL34 (ribosomal protein L34)
- ANKIB1 (ankyrin repeat and IBR domain containing 1)
- KMT2C (lysine methyltransferase 2C)
- RALA (RAS like proto-oncogene A)
- VDAC1 (voltage dependent anion channel 1)
- S100A6 (S100 calcium binding protein A6)
- ITCH (itchy E3 ubiquitin protein ligase)
- TPM4 (tropomyosin 4)
- HDLBP (high density lipoprotein binding protein)
- COL6A2 (collagen type VI alpha 2 chain)
- TPT1 (tumor protein, translationally-controlled 1)
- ELL2 (elongation factor for RNA polymerase II 2)
- GNB1 (G protein subunit beta 1)
- CYP1B1 (cytochrome P450 family 1 subfamily B member 1)
- APBB2 (amyloid beta precursor protein binding family B member 2)
- RPLP1 (ribosomal protein lateral stalk subunit P1)
- RPS23 (ribosomal protein S23)
- RPS16 (ribosomal protein S16)
- ITPR1 (inositol 1,4,5-trisphosphate receptor type 1)
- COG6 (component of oligomeric golgi complex 6)
- MAP3K2 (mitogen-activated protein kinase kinase kinase 2)
- CAVIN1 (caveolae associated protein 1)
- MICAL3 (microtubule associated monooxygenase, calponin and LIM domain containing 3)
- SLC6A8 (solute carrier family 6 member 8)
- FKBP10 (FKBP prolyl isomerase 10)
- XPO1 (exportin 1)
- RPS29 (ribosomal protein S29)
- C1R (complement C1r)
- MARCHF6 (membrane associated ring-CH-type finger 6)
- RPL31 (ribosomal protein L31)
- PDE4D (phosphodiesterase 4D)
- WSB1 (WD repeat and SOCS box containing 1)
- RPL35A (ribosomal protein L35a)
- PTTG1IP (PTTG1 interacting protein)
- PDCD6IP (programmed cell death 6 interacting protein)
- SMYD3 (SET and MYND domain containing 3)
- PAPSS2 (3'-phosphoadenosine 5'-phosphosulfate synthase 2)
- TNPO1 (transportin 1)
- RPS21 (ribosomal protein S21)
- RPL36 (ribosomal protein L36)
- RBM6 (RNA binding motif protein 6)
- RPS11 (ribosomal protein S11)
- EFHD2 (EF-hand domain family member D2)
- EGR1 (early growth response 1)
- AFF3 (ALF transcription elongation factor 3)
- RPS14 (ribosomal protein S14)
- PRKN (parkin RBR E3 ubiquitin protein ligase)
- TRPC4AP (transient receptor potential cation channel subfamily C member 4 associated protein)
- PYGL (glycogen phosphorylase L)
- ZCCHC7 (zinc finger CCHC-type containing 7)
- COL5A2 (collagen type V alpha 2 chain)
- CAPN2 (calpain 2)
- FAM3C (FAM3 metabolism regulating signaling molecule C)
- SMURF1 (SMAD specific E3 ubiquitin protein ligase 1)
- DDX50 (DExD-box helicase 50)
- YME1L1 (YME1 like 1 ATPase)
- GPR173 (G protein-coupled receptor 173)
- ANAPC5 (anaphase promoting complex subunit 5)
- SEMA4B (semaphorin 4B)
- UBE2D2 (ubiquitin conjugating enzyme E2 D2)
- GPX8 (glutathione peroxidase 8 (putative))
- YY1 (YY1 transcription factor)
- LMAN2 (lectin, mannose binding 2)
- TUBA1B (tubulin alpha 1b)
- RPL23 (ribosomal protein L23)
- CA9 (carbonic anhydrase 9)
- GARS1 (glycyl-tRNA synthetase 1)
- SPDYA (speedy/RINGO cell cycle regulator family member A)
- ANKRD33B (ankyrin repeat domain 33B)
- CADM1 (cell adhesion molecule 1)
- PFKFB4 (6-phosphofructo-2-kinase/fructose-2,6-biphosphatase 4)
- RPL37 (ribosomal protein L37)
- HIRA (histone cell cycle regulator)
- PJA2 (praja ring finger ubiquitin ligase 2)
- CDR2 (cerebellar degeneration related protein 2)

Gene set: Gemfibrozil_SW 1088
Gemfibrozil perturbation in SW 1088 cell line (Tahoe Therapeutics)
